Gene list: Vecuronium Bromide-0.05 mg/kg in Saline-Rat-Heart-5d
Species: Rattus norvegicus
Database: Enrichr library DrugMatrix
Set type: genes differentially expressed in rat or human cells and tissues after a compound
Resource: https://ntp.niehs.nih.gov/drugmatrix/

Up-regulated or higher (323):
Hmga2, Bcas2, Washc3, Banf1, Mrpl32, Prdx1, Ldhb, Chmp6, Hadh, Kdelr1, Brd9, Coprs, Tnni3k, Tmem256, Calm2, Mypn, Suclg1, Ndufaf3, Tgm2, Aifm1, Ddit4l, Mmrn2, Popdc2, Timp4, Ptgr1,
Eif4e2, Irf7, Tmed9, Diaph1, Ybx3, Cdh13, Pnrc2, Cd48, Rtcb, Txnip, Npm1, Trappc6a, Snrpel1, Ccnt2, Cav1, Cdkn1a, Dynll1, Acadm, Rps11, C1qc, Mcrip2, Pecr, Capn15, Nlgn2, Arrdc2,
Eif5b-ps1, Sesn1, Serping1, Ift38, Hprt1, Eif2s3, Cyb5a, Cmbl, Amhr2, Srsf5, Baz1b, Kdelr2, Penk, Sar1b, Lamtor2, Oxr1, Tmem141, C1qb, Rai14, Lmcd1, Spink8, Hnrnpf, Cpt2, Mtx2, Ap1s2,
Tmem212, Rpl32, St3gal6, Got2, Tyrobp, Hcfc1r1, Timm8a1, Adprhl1, Ywhah, Rps15, Ctbp1, Tsc22d4, Park7, Scn4a, Tfrc, Calm3, Micos10, Timm13, Nfib, Nae1, Sdcbp, Ssr2, Slc4a1ap, Klf9, Uba2,
Anp32e, Rps20, Mrpl42, Vps51, Mgat3, Pcbp1, Laptm4b, Sub1, Rpl12, Obscn, Lypla2, Rps19, Fmc1, Psmb9, Gpc1, Tmem150a, Psme2, Ghdc, Gda, Ankrd13c, Fbh1, Cs, Tmem80, Tmem134, Bag3,
Ccni, Wdr83os, Mapt, Rnf185, Mapk6, Scn7a, Paxx, Cdc42, Plpp3, Rpsa, Clybl, Rnf130, Fkbp1a, Bzw2, Selenop, Cnot7, C2, Serbp1, Slc2a4, Psma4, Lgals3bp, Anp32a, Hadhb, Hnrnpk, Plod1,
Nisch, Swi5, Trim35, Rtl8a, Vdac2, Ndufa5, Gzf1, Doc2g, Srrm2, Nrbp2, Psmb7, Rhoa, Morc3, Rpl23, Cltc, Fth1, Neurl2, Bag2, C1qa, Fgl2, Ing4, Clu, Rpl6, RT1-DMb, Zfp189,
Ndufb11, Igfbp3, Tbce, Ndufa10l1, Bckdhb, RGD1564906, Usp5, Maf1, Efr3a, Mdh1, Ehd4, Auh, Bsg, Ddc, Pnpla2, Rbms2, Grpel1, Sft2d1, Kcna2, Esd, Armc10, Dnpep, Mmp2, S100a9, Spop,
Phlda1, Snx2, Wbp1l, Cxcl9, Tacr1, Rxrg, Rhoc, Alas1, Lyz2, Tspan3, S100a4, Stmp1, Resf1, Ppp2ca, Itpa, Stx7, Kmt2b, Lamp1, Smpd1, Plaat3, Acta1, Hmgcs1, Vdac3, Usp18, Anxa1,
Adora3, Psma2, Stat1, Plac8, Arl2bp, Sln, Acat1, Mlip, Pacc1, LOC120101643, Adam15, Fads3, Habp4, Slc16a1, Tubb4b, Txn1, Eif3h, Acaa2, Hacd1, Stat3, LOC100910973, RGD1561181, Ppp1r3c, Pfkm, Ndufb2,
Csrp3, Sult1a1, Ece1, RT1-Da, Parl, Akt1, Rpl10, Slc25a4, Rheb, Rpl10a, Rack1, Glod5, Cox14, Rock2, Sh2b1, Tmem252, Ckm, Psmb10, Mpc1, Ankrd10, Mxd4, Fam162a, Rps6, Cox8b, Cav3,
Nedd8, Tspan12, Ldha, Pggt1b, Fhl1, Tob2, Rnf7, Agpat1, Selenof, Rps10, Pdlim3, Ccl6, Tnni3, Mrps30, Chst10, Schip1, Plpp7, Btbd1, Sdf4, Mgp, Cox7a2l, Ppp1cb, Zfp330, Hmgn1, Prkag1,
Tsc22d3, Hspe1, Nme1, Itgb1bp2, Alkbh3, Zfp91, Ctnnal1, Rbbp7, Cdc50a, Lsm5, Atp1b1, Dennd5a, Cebpd, Psme1, Hrg, Tbca, Usf2, Decr1, Ctla2a, Ube2g2, Rpl39, Per1, Cyp51

Down-regulated or lower (277):
Abcb6, Acadl, Acads, Ackr3, Acot13, Acsl1, Acss2, Acta2, Actn2, Adam10, Adamts1, Adamtsl4, Ak3, Akap17a, Alpk3, Amfr, Ankrd46, Apoo, Araf, Arhgap21, Arl6ip5, Asic3, Atad1, Atp5f1a, Atp5f1c,
Atp5f1d, Atp5mc1, Atp5mc2, Atp5mc3, Atp5pb, Atp6v1c1, Bach1, Bfar, Bpnt1, Btf3, Btg2, Bzw1, C18h18orf32, C19h19orf53, C1qbp, C20h6orf136, Ca14, Casq1, Casq2, Cavin1, Cavin2, Ccdc80, Ccnd2, Ccng1, Cd63,
Cd74, Cdc45, Cdv3l1, Cep85, Chmp5, Churc1, Cisd1, Clic2, Cln8, Clpx, Coa5, Col6a3, Copb2, Cox5a, Cox6a2, Cox7b, Cpd, Crat, Cryab, Csde1, Csnk1d, Cul3, Cycs, Dcn, Ddx24,
Dek, Dennd2b, Depp1, Dlc1, Dmrt2, Dnajc15, Dsp, Dusp3, Echs1, Eef1b2, Eef2, Eln, Etfb, Ets2, Faap24, Fabp4, Fam120a, Fbxw5, Fez2, Fh, Fhl2, Flna, Fos, G0s2, Gask1b,
Gbe1, Gdi2, Get4, Gja1, Gnb1, Gspt1, Guk1, Hand1, Hnrnpm, Hrc, Hspa8, Hspb6, Htra3, Ibsp, Icam2, Id1, Id3, Ikzf5, Inpp5f, Iqsec2, Irak1, Irf2bpl, Itga7, Jade1, Jtb,
Jun, Kcnk3, Khk, Klf4, Kmt5c, Lcp1, Ldhal1, LOC100125365, LOC685548, LOC690109, Lrrfip1, Ltap1, Ltbp4, Lum, Macrod1, Mag, Man1c1, Map2k5, Marchf6, Mcee, Mdh2, Mims1, Mllt6, Mlycd, Mmp14,
Mpnd, Mrfap1, Mrpl16, Mrpl41, Mrps11, Mrps16, Mrps35, Mrps5, Mrps7, Mybpc3, Myh9, Mylk3, Nap1l4, Napa, Ndufa3, Ndufb10, Ndufb7, Ndufb8, Ndufs2, Ndufs6, Ndufs7, Nedd4, Nipsnap1, Nnt, Notch1,
Nptxr, Ntmt1, Nudt18, Nudt4, Ostf1, P4hb, Pabir1, Pacsin2, Pccb, Pdk2, Pgap6, Pgk1, Phospho1, Pitpnb, Pklr, Plcg1, Plec, Plk2, Pmpca, Ppfibp1, Ppp1r18, Ppp1r9b, Ppp2cb, Prc1, Prdx2,
Prp2, Prps1, Psma6, Pth2r, Pts, Puf60, Pxdn, Qki, Rab11b, Rab11fip5, Raly, Rangrf, Rapgef5, Rbpms2, Rcan2, Retsat, Rhot1, Rnaset2, Rpl21, Rps17, Rps3a, Rps8, Rrad, Rufy1, Samm50,
Sdhb, Sdhd, Selenow, Sert1, Slain2, Slc25a3, Slc4a3, Smad5, Smc1a, Snw1, Sox18, Sparc, Sparcl1, Sptbn1, Stard7, Stmn1, Sumo3, Taf4, Tcf4, Tfam, Thada, Tmed2, Tmem222, Tmem38a, Tmem50b,
Tmpo, Tnfsf12, Top1, Tpm1, Tpt1, Trappc5, Trim63, Trim72, Tsc22d1, Tuba1b, Ube2b, Ugp2, Uqcrc2, Uqcrh, Usp14, Usp28, Vegfa, Vegfb, Vim, Wdr13, Wipf1, Wsb2, Xpo1, Ybx1, Zeb1,
Zfp36, Zfp36l1
